Set: LJP005 HCC515 24H-SU-11274-10
Species: Homo sapiens
Database: Enrichr library LINCS L1000 Chem Pert
Set type: genes differentially expressed after treatment with a drug or compound
Resource: https://clue.io/

Up-regulated or higher (94):
ALCAM, DHCR7, SNX11, DHCR24, INSIG1, H2BC5, CST3, CYP4B1, ST6GAL1, SYBU, CITED2, LDLR, CLIC3, ACSL3, PSAP, IDI1, HSD17B7, NFE2L1, SPRED2, PHLDA1, AZGP1, CETN2, MAGEA3, CRIP1, MEIS1,
ZNF91, SERINC3, PIK3IP1, LPIN1, OSBPL10, FASN, ZNF185, NSDHL, FDFT1, TXNIP, CDK5RAP3, H2AC6, FDPS, HMGCS1, ME1, SSBP2, PLCB1, CYP51A1, ENO2, CHRDL1, STXBP1, SQLE, BEX1, CEACAM6, IRS1,
MAGEA6, REEP1, IDH1, LPAR6, GDI1, TGFB1I1, ALDOC, PDZD2, NQO1, POLD4, HOXB2, COL4A5, BBLN, FN1, CES1, SCNN1A, LSS, PBXIP1, LDOC1, SLC12A2, IDS, SGCE, TSC22D3, WFDC2, KCNMA1,
MSMO1, CD59, CAST, GREM1, MAGED2, ROBO1, FADS2, SC5D, SPAG4, NEU1, NEBL, YPEL5, SLC1A1, TMEM47, H2BC21, SCD, KIAA0753, RRAS, HMGCR

Down-regulated or lower (104):
- ANP32E (acidic nuclear phosphoprotein 32 family member E)
- ASPM (assembly factor for spindle microtubules)
- AURKA (aurora kinase A)
- BAZ1A (bromodomain adjacent to zinc finger domain 1A)
- BIRC5 (baculoviral IAP repeat containing 5)
- BUB1 (BUB1 mitotic checkpoint serine/threonine kinase)
- CA1 (carbonic anhydrase 1)
- CCL2 (C-C motif chemokine ligand 2)
- CCNA2 (cyclin A2)
- CCNF (cyclin F)
- CCP110 (centriolar coiled-coil protein 110)
- CD69 (CD69 molecule)
- CDC20 (cell division cycle 20)
- CDC25A (cell division cycle 25A)
- CDC42 (cell division cycle 42)
- CDC6 (cell division cycle 6)
- CDK1 (cyclin dependent kinase 1)
- CDKN3 (cyclin dependent kinase inhibitor 3)
- CENPA (centromere protein A)
- CENPF (centromere protein F)
- CENPU (centromere protein U)
- CEP55 (centrosomal protein 55)
- CHEK2 (checkpoint kinase 2)
- CIT (citron rho-interacting serine/threonine kinase)
- CLEC2B (C-type lectin domain family 2 member B)
- COL5A1 (collagen type V alpha 1 chain)
- CSE1L (chromosome segregation 1 like)
- CXCL12 (C-X-C motif chemokine ligand 12)
- CXCL14 (C-X-C motif chemokine ligand 14)
- DBF4 (DBF4-CDC7 kinase regulatory subunit)
- DDX39A (DExD-box helicase 39A)
- DLGAP5 (DLG associated protein 5)
- DTL (denticleless E3 ubiquitin protein ligase adapter)
- EZH2 (enhancer of zeste 2 polycomb repressive complex 2 subunit)
- FABP5 (fatty acid binding protein 5)
- FANCI (FA complementation group I)
- FBLN1 (fibulin 1)
- FEN1 (flap structure-specific endonuclease 1)
- FOXM1 (forkhead box M1)
- GAPDH (glyceraldehyde-3-phosphate dehydrogenase)
- GBP1 (guanylate binding protein 1)
- GGCT (gamma-glutamylcyclotransferase)
- GGH (gamma-glutamyl hydrolase)
- GINS1 (GINS complex subunit 1)
- GINS2 (GINS complex subunit 2)
- H2AZ1 (H2A.Z variant histone 1)
- HELLS (helicase, lymphoid specific)
- HLA-DQB1 (major histocompatibility complex, class II, DQ beta 1)
- HMGB2 (high mobility group box 2)
- HNRNPAB (heterogeneous nuclear ribonucleoprotein A/B)
- IMPA2 (inositol monophosphatase 2)
- KIF11 (kinesin family member 11)
- KIF14 (kinesin family member 14)
- KIF15 (kinesin family member 15)
- KIF20A (kinesin family member 20A)
- LGR5 (leucine rich repeat containing G protein-coupled receptor 5)
- LMNB1 (lamin B1)
- LSM5 (LSM5 homolog, U6 small nuclear RNA and mRNA degradation associated)
- MAD2L1 (mitotic arrest deficient 2 like 1)
- MCM3 (minichromosome maintenance complex component 3)
- MCM4 (minichromosome maintenance complex component 4)
- MCM5 (minichromosome maintenance complex component 5)
- MCM6 (minichromosome maintenance complex component 6)
- MELK (maternal embryonic leucine zipper kinase)
- MLANA (melan-A)
- MMP12 (matrix metallopeptidase 12)
- NCAPG (non-SMC condensin I complex subunit G)
- NDC80 (NDC80 kinetochore complex component)
- NEK2 (NIMA related kinase 2)
- NUP107 (nucleoporin 107)
- NUSAP1 (nucleolar and spindle associated protein 1)
- PBK (PDZ binding kinase)
- PCLAF (PCNA clamp associated factor)
- PCNA (proliferating cell nuclear antigen)
- PDE4B (phosphodiesterase 4B)
- PHGDH (phosphoglycerate dehydrogenase)
- PLA2G2A (phospholipase A2 group IIA)
- PLAC8 (placenta associated 8)
- POLE2 (DNA polymerase epsilon 2, accessory subunit)
- PRC1 (protein regulator of cytokinesis 1)
- PRIM1 (DNA primase subunit 1)
- RCAN1 (regulator of calcineurin 1)
- RFC4 (replication factor C subunit 4)
- RHOBTB3 (Rho related BTB domain containing 3)
- RRM1 (ribonucleotide reductase catalytic subunit M1)
- RRM2 (ribonucleotide reductase regulatory subunit M2)
- RRP1B (ribosomal RNA processing 1B)
- SLC37A4 (solute carrier family 37 member 4)
- SMC4 (structural maintenance of chromosomes 4)
- SPDL1 (spindle apparatus coiled-coil protein 1)
- SPINK1 (serine peptidase inhibitor Kazal type 1)
- STMN1 (stathmin 1)
- SUV39H1 (SUV39H1 histone lysine methyltransferase)
- TMPO (thymopoietin)
- TNC (tenascin C)
- TNFAIP6 (TNF alpha induced protein 6)
- TOP2A (DNA topoisomerase II alpha)
- TPRKB (TP53RK binding protein)
- TTK (TTK protein kinase)
- TYMS (thymidylate synthetase)
- TYRP1 (tyrosinase related protein 1)
- VRK1 (VRK serine/threonine kinase 1)
- YKT6 (YKT6 vesicular SNARE protein)
- ZWINT (ZW10 interacting kinetochore protein)
